# FJX1

Organism: Homo sapiens
Source: Harmonizome dataset LINCS L1000 CMAP CRISPR Knockout Consensus Signatures
Set type: gene perturbation
Association: gene-gene associations by differential expression of gene A following perturbation of gene B
Measurement: gene expression by L1000 assay

four jointed box 1 (Drosophila). The protein encoded by this gene is the human ortholog of mouse and Drosophila four-jointed gene product. The Drosophila protein is important for growth and differentiation of legs and wings, and for proper development of the eyes. The exact function of this gene in humans is not known. [provided by RefSeq, Jul 2008] (NCBI Entrez Gene Database, 24147)

Increased expression (250):
TFF3 DNAJA3 PLIN2 LSM5 CXCL14 RGS5 ZMIZ1 DDX42 SYBU S100A12 BEX1 STMN2 SEC14L1 MAP7 PROM1 RELN CHI3L1 GAB2 TFF1 RET XK MGLL ATP8A1 CRISP3 KLK6
CHEK1 CA12 RAPGEF5 ZBTB16 GSPT2 TIMM9 MEN1 FASN FABP4 SLC38A1 MRPS30 GAL UCP2 CHGB TBC1D16 DLK1 TRIB3 BLTP2 DHCR7 ABCB1 TTC39A NNMT RGS13 INSR SYT1
USP6NL E2F2 HTATIP2 SF3A2 VTCN1 XAB2 QPCT CFTR SLC7A1 CENPE PTPRN2 NFASC SUV39H1 PKP4 CEACAM8 DNAJC6 NAV2 ACSL1 RNPS1 TXNDC9 TGFBRAP1 JUND RBM6 PCNA SLC19A2
KCNJ16 KLK7 DEFA4 TRIM44 AREG GOLGA8A POF1B L1CAM PCCB ENG CXCL6 SOD3 MRPS2 ALCAM KRT20 ITIH5 WFS1 MYB SLC25A13 IDH3B TSPYL5 APOD HNRNPU PKN1 NPY1R
MGRN1 HMG20B TM9SF3 OXTR PCSK1 TYRP1 AFF1 CCP110 CXCL1 GDF15 GALC PRG2 MTCL1 ADGRF5 DNAJB6 PRKD3 SCAMP4 KANK1 PLCB4 ANKRD27 SLC46A3 PDE10A TESC ABCA2 WDR13
ELANE NOAZFP SLC26A3 TOX PXDN CAMP QDPR LONP1 CDT1 WDTC1 ACAA2 PLAAT3 PPL KLK10 CTNNAL1 ME3 BGN KRT75 EEF1A2 GPNMB TCTA ARFIP2 IGFBP4 ANXA3 CYFIP2
RERE INA ICA1 MT1HL1 NEFM TENT4A LAMP5 APMAP ATP6V0A1 SLC12A2 CAB39 SPRR2B ARG1 SLC75A1 UGT2A3 PANK2 SMAD2 IL1R2 PRSS3 UBR7 TSPAN8 ERAL1 SPAG1 LGR5 JMJD6
LGALS4 SAP30 BST2 FUT8 REC8 MSL2 HK2 ELOB CDIPT TMX4 SLC22A17 SLCO4A1 IGFBP1 TIMM17B BCL2L2 GARS1 OLFM4 PIGT SLC7A8 FASTKD5 CLTB MAP3K7CL PFKM LY75 PDZD8
MMP3 MCCC1 ADRM1 REPIN1 SLC29A1 MT1H ADCY1 GPA33 MAPKAPK2 SLC3A1 CRIM1 CNDP2 NMNAT2 NSG1 SPRED2 CAPN15 DSG1 CDSN CR2 KCNK3 EML3 NXF3 S100A8 TCN1 GPAA1
PDCD4 PKP2 MT1M SPRY1 ATP9A CDH17 MS4A3 FRG1 CDKN2C GCA UPF3B TBC1D4 B3GAT1 MCF2L MAPK8IP3 RRAGC ARPC5L MARCKSL1 LASP1 IRAK1 ARMCX6 RND3 PLA1A MCOLN1 PNPLA6

Decreased expression (250):
RGCC, RAI14, BAG3, TIMP3, IFI44L, BPHL, FN1, COG7, FBN2, HNMT, SNAI2, KRT19, HLA-DQA1, S100A2, PPP1R3C, PALLD, YBX3, CES1, TPM2, DIPK1A, CXCL10, CD99, SPARC, CTSH, VCAN,
DES, CTSZ, NKX3-1, S100A10, KCTD12, SERPINB8, INAVA, APOBEC3G, CD52, DAZAP2, AKR1C2, COPS7A, CXCL13, GPRC5A, EDNRA, NELL1, MMP7, COL11A1, TTN, TRAM1, ACTA1, CDC42, SLC16A1, MOXD1, SKIC8,
MAFB, BIRC2, PDGFC, PLPP3, LPAR6, ALDH5A1, MB, MMP11, OSR2, SERPINF1, ACTC1, GLIPR1, ID3, ATP2A2, NREP, KYNU, EMX2, COL21A1, KRT13, FDX1, CSRP3, NLRP2, KMO, COL5A2, IFIT1,
PTGES, LPP, ANXA2P2, MYL1, TACSTD2, GCLC, FKBP11, ALDH1A3, IL10RB, HLA-DPA1, TSPAN1, IL1RAP, ANXA2, GPX1, ATXN1, CX3CR1, CTSK, ACTA2, CKM, COL4A5, OPN3, SNX7, TNFSF10, SRC, TNNC2,
KRT7, RAMP1, LPXN, COLEC12, ROBO1, FYB1, IL6ST, TGFBI, CHKB, LITAF, TNNI2, TNNC1, CD2, CAPZB, TKTL1, EYA2, SPATS2L, LAMB3, ALDH1A2, CERT1, CD86, SAMHD1, CDK14, MAL, PRNP,
PLAU, CYP4B1, NAAA, LTB, DSP, TMEM47, RGS10, CHST15, SULT1A1, ARL6IP5, GASK1B, PGAM1, INHBA, DKK3, CCR7, RIN2, BPGM, PDLIM3, HTRA1, RAB5C, MYL11, CP, HPGD, CNN1, TNNT1,
ISG15, SIRT3, ADORA2B, CCL5, RDX, EVI2A, NXN, IL7R, COL5A1, CSTA, DSE, AKR1C1, SPART, CEACAM6, SERINC5, CTNNB1, ABCC3, FAM114A1, TFPI, MYOT, CTSB, CD9, PEG3, MMP10, UFM1,
MLF1, STEAP1, MX2, SCGB1A1, LYPLA1, BCHE, OAS2, ASPH, OAT, DHRS3, CDC42SE1, DMXL1, GLUL, ABCG2, HACD3, CNN3, NFYA, AP1S2, CEL, DMXL2, MXI1, PDE4DIP, LGALS2, CCL20, LAIR1,
GPM6B, COL6A3, USP18, IFI44, NPM3, ANXA6, CD14, SPATS2, ENC1, GZMA, THBS1, CASP1, TSPAN31, AXL, SUGCT, MSMB, ADD3, CLDN4, SLC14A1, COL4A6, WNT5A, SH3BGR, SCNN1A, VIM, CNTN1,
COL7A1, PNRC1, DUSP3, SLC1A3, MYLK, RIOK3, RBMS1, SLN, SULF1, CXCL11, ADH5, NQO1, TUBB2A, PLN, ELF3, REL, IGSF6, SIX1, CYP1B1, CRYBG1, RFC2, HACD1, CCR2, RIPK4, ACP5

Link: https://ncbi.nlm.nih.gov/gene/24147
